Gene list: GPR39 knockdown 96h PC3
Species: Homo sapiens
Database: Enrichr library L1000 Kinase and GPCR Perturbations
Set type: genes differentially expressed after knockdown, knockout, mutation or overexpression of the named gene
Resource: https://clue.io/

Up-regulated or higher (300):
AAK1, ACADL, ADCY9, ADRA1A, AGER, AGO2, AHDC1, ALOXE3, AMELX, ANKRD36BP2, ASMT, ATG5, ATP11A, ATP1B4, ATXN7, B3GAT1, B9D2, BAIAP2, BMP2K, BMP7, BRD1, BRD4, BRME1, BSDC1, CA3,
CACNG2, CACNG3, CAMTA2, CARS1, CASZ1, CATR1, CBLB, CCNG2, CD58, CDR1, CEP170B, CETN3, CFAP43, CLDN16, CLTB, CNGA1, CNPY3, CNTN5, COLGALT2, COX5A, CSNK1D, CSNK1E, CXCL6, CYLC1, CYP2U1,
CYRIB, DAPP1, DCAF13, DCAF4, DDA1, DDIT4, DDR1-DT, DHDDS, DIAPH3, DLC1, DLX2, DNAJB5, DNAJC6, DPM1, DRICH1, DSTN, DYRK3, EFNA4, EGR1, EIF2S2, ELOA2, EP300, EPB41L4A, EPHA7, EPS15L1,
ERC2-IT1, FAF2, FBXO46, FCGR2C, FEM1C, FEZF2, FLJ21369, FOXL1, FRMPD4, FUT9, GABPA, GATA2, GDF11, GJA5, GNAZ, GOLGA4, GP1BB, GP6, GRIK5, GRIN2B, GRM5, GRN, GUCY1A2, GYPA, H1-5,
H2BC3, H3C12, H4C8, HAO2, HAUS2, HCN4, HES1, HOXA7, HYOU1, IDUA, IFNA8, IGKV1-5, IGKV1D-8, IKZF1, IL12B, IL7, INSR, IST1, ITGA2, KCNA1, KCNG2, KCNK10, KCNK7, KCNQ3, KCNV1,
KDM6B, KIAA0408, KIR2DS4, KLF5, KRTAP4-7, LARP6, LATS1, LCOR, LDAH, LOC100131532, LOC100131825, LOC100272216, LOC100505960, LOC284244, LRTM1, MAD2L1BP, MAFK, MAGEB3, MAGOH, MAML3, MAP1A, MAP3K11, MAP3K3, MARCHF5, MBD1,
MBTD1, MCF2L2, MED21, MGRN1, MINK1, MKRN3, MLL4, MMADHC, MMP1, MSH4, MTSS1, MYH8, N4BP2L2-IT2, NALF2, NCS1, NDRG1, NDUFB4, NET1, NEUROD6, NEUROG3, NGLY1, NOP14-AS1, NOP2, NOX3, NPAS2,
NPC1L1, NR3C2, OR2B6, OR2J2, OR2W1, OR6A2, ORMDL2, OSBPL10, P2RX6, PAX7, PCBP1, PCDHGA8, PCGF1, PDCD6, PDYN, PHF20L1, PIN1P1, PKM, PKP1, PLEKHA2, PLK2, PNRC1, POR, PPBPP2, PPFIA1,
PRDM10, PRDM9, PRKAA1, PRKX, PRMT2IP, PRSS8, PSAT1, PTPN21, RAB6B, RANBP3, RAP1GAP, RARS2, RASAL1, RB1CC1, REPS1, RETSAT, RGS1, RGS6, RIOK3, RPGR, RPS16, RRN3, RSL24D1, RUNDC3A, RUNX1T1,
RYBP, RYR2, SCN11A, SCN7A, SEC14L5, SEC22A, SEMA4A, SEMG2, SERINC3, SGSM3, SIAH1, SIPA1L1, SIPA1L3, SIRT7, SIX2, SLC34A2, SLC38A7, SLCO5A1, SNAI1, SNRNP200, SNX13, SNX16, SOX9, SP100, SPACA1,
SPAG8, SPAG9, SPATA1, SPICE1, SQSTM1, ST3GAL5, STAG3L1, SYNPO2L, SYTL2, TARS1, TAX1BP1, TEDAR, TENT5A, TEX41, TFF2, TGIF1, TKT, TMEM164, TOPBP1, TSC1, TTLL5, TUFT1, UBXN2B, ULK1, USP27X,
USP53, UTY, VEZT, VGLL3, WDR25, XIAP, ZER1, ZFAND3, ZNF12, ZNF137P, ZNF157, ZNF160, ZNF180, ZNF204P, ZNF304, ZNF335, ZNF355P, ZNF408, ZNF446, ZNF529, ZNF675, ZNF768, ZNF780B, ZNF81, ZZEF1

Down-regulated or lower (300):
ACP2, ACTR10, ADAMTS7, ADCY10, AMELY, AMPH, ANGPTL3, AQP2, ARHGAP5, ATG10, ATP5IF1, BMP8A, BMP8B, BORA, BRCA1, BRD7P3, BRIX1, BTN2A2, C2CD2L, CA5A, CABYR, CARD9, CBY1, CCDC86, CCIN,
CCL22, CCR5, CCSER2, CD209, CD36, CDC25A, CDC42EP4, CDH7, CDK1, CDKN3, CEACAM3, CENPM, CEP57, CER1, CHD1L, CHD4, CHEK2, CHRNA10, CHRNE, CMA1, COLEC10, COX7C, CSTF1, CSTF2T, CT62,
CTRC, CTRL, CTSO, CYP2A7P1, CYP3A7, DBF4, DCAF15, DCT, DDO, DEFB126, DGUOK, DHODH, DHRS7, DMD, DTWD1, DYNC2I1, DZIP3, ECE2, EDAR, EEF1E1, EIF2B3, EML3, ERAP1, ERCC8, ETNK2,
EXOSC2, FAM182B, FAM66D, FAM86B1, FAM86C1P, FCHO1, FGA, FH, FKTN, FNDC8, FTSJ3, FZR1, GABRA6, GALT, GC, GCKR, GINS3, GJA8, GLCE, GLP1R, GPATCH2, GPC5, GRK1, GSN-AS1, GTF2F1,
HAP1, HAPLN1, HDAC6, HFE, HIRIP3, HMGB1, HTRA2, IGHV5-78, IL13, IL15RA, IL18R1, IL27RA, INF2, INO80D, INTS14, ITGB3, IVD, JAK3, JPT2, KARS1, KCNAB3, KIF15, KIF20B, KIF2C, KIF3B,
KNG1, LARP7, LDHB, LEF1, LHX5, LIG1, LIMS1, LOC100130331, LOC100130741, LOC100506469, LOC730227, LOC79999, LRCH4, LUZP4, MAGEC2, MAK16, MAN1A2, MCM2, MCM9, METTL5, MNAT1, MOS, MRPL40, MRPS16, MRPS2,
MRPS27, MS4A5, MSH3, MSH6, MTNR1B, MYBL2, MYO19, NCBP2, NEIL1, NOP56, NOTCH1, NR2C1, NRF1, NSMCE4A, NT5M, NUP85, NUP88, NXT1, OR2S2, OR52A1, OSBPL11, PCBD1, PDCD1, PDS5B, PFKFB1,
PGAP6, PHAF1, PHB2, PICALM, PIP4K2A, PKP4, PLA1A, PMS2P5, PNLIPRP1, POU2F2, POU3F2, PPAN, PPP2R1B, PPP3CB, PRKACG, PRR3, PSME3IP1, PTENP1, PTGES2, PTPN9, PTPRJ, RAD51, RFC2, RFWD3, RHBDD3,
RHPN1-AS1, RIOX1, ROBO4, RPAP1, RPL13A, RPL18, RPL39, RPL39L, RPL7A, RPL9, RPP14, RPP38, RPS15, RPS29, RPS3A, RPS6, RRH, RTCB, S1PR2, SAGE1, SAMSN1, SDHB, SEC24D, SEC31B, SEMA4D,
SERINC5, SERPINC1, SETD3, SH3BP2, SIGMAR1, SIK2, SIRPB1, SIX5, SKIC8, SLC13A2, SLC18A3, SLC20A2, SLC25A11, SLC29A1, SLC6A2, SMC1A, SPAG7, SPINT3, SPOUT1, SPTAN1, SPTLC2, SRRT, SRSF3, SSBP2, ST3GAL2,
STX2, SURF2, SYCP2, SYDE1, TAF1C, TAS2R7, TCHH, TCP10L, TEDC2, TEX13B, TEX30, TFCP2, THAP11, THEM6, TIAM1, TMEM168, TMEM177, TNFSF12, TNK1, TNPO2, TPSD1, TRAIP, TRBC1, TRIM14, TRMT1,
TRPV1, TSN, TTC4, TTTY15, TUBA8, TUBGCP5, TYRP1, UBAC1, UBR7, UCP3, URB1, URB2, UTP18, VPS28, WASHC5, WDR62, WDR73, YY2, ZBED5, ZMYM6, ZNF16, ZNF280B, ZNF629, ZNF639, ZNF771
